# Diethylstilbestrol-2.8 mg/kg in Corn Oil-Rat-Kidney-1d

Organism: Rattus norvegicus
Source: Enrichr library DrugMatrix
Set type: genes differentially expressed in rat or human cells and tissues after a compound
Resource: https://ntp.niehs.nih.gov/drugmatrix/

Up-regulated or higher (292):
Lage3, Smtnl2, Kcna2, Tent4b, Cdv3l1, Ccni, Clcn1, Akr1c14, Ddx24, Pabir1, Slc29a3, Prss8, Hao2, Akr1b15, Adamts1, LOC120102456, LOC690109, Mif, Nfe2l2, Gclm, Spp1, Arl2bp, Tnf, UGT1A6, Lrpap1,
Mgat3, Tbca, Abcd3, Ankrd13c, Net1, Hnmt, Ccdc126, Nomo1, Slc22a19, Ctsh, Secisbp2l, Perp, Abhd8, Marchf6, C18h18orf32, Slc49a4, Slc40a1, Commd6, Clybl, Mrfap1, Banf1, Ubqln1, Asxl1, Pax8, Rps5,
Abtb2, Psma4, Pecr, Hspa5, Rai14, Clta, Ftcd, Polr2i, Timm8a1, Ephx1, Slc25a45, Nptxr, Pkd2, Rps3a, Ssna1, Taf4, Cubn, Btbd2, Kti12, Fdft1, Rps17, Pxmp4, Tnfrsf11b, Ghdc, Tacr1,
Dstn, Cd74, Smad5, Inhbe, Ttyh3, Acyp1, Anapc2, Slk, Ube2b, Mrps30, Psph, Rpl23, Dapk1, Baz1b, Ostf1, Dst, Cxxc5, Gadd45a, Slc28a1, Ndufv2, Acsl4, Pnrc1, Akap4, Rbm39, Suclg1,
Rps6, Paxx, Glyatl2, Cltrn, Sag, Chst10, Fgl2, Irak2, Trir, Hsd17b10, Sert1, Katnbl1, Popdc2, Cdr2, Faap24, Arl15, Idi1, Glod5, Vdac3, Sars1, Slc4a4, Tmem50a, Gramd1b, Mrps5, Ddit4l,
F3, Tpd52l2, Degs1, Cdk20, Tmed7, Slc66a2, Ppp2ca, Tspan8, Cdc42, Chmp5, Nt5e, Tmem135, Wls, Tnfsf13, Kctd6, Rps11, Manba, Uhrf2, Tnfrsf9, Mtss1, Chd1l, Guk1, Aif1, Tpm4, Wdr36,
Araf, Ciao2b, Adh1c, Cd63, Ptpn7, Hacl1, Sec11a, Cib1, Acss2, Ndufb11, Src, Pccb, Hmga2, Spag9, Lyplal1, Lrp2, Gsr, Slc7a12, Bud31, Ca2, Odc1, Psmd3, Apcs, Pdlim4, P4hb,
Paqr6, Hrg, Plpp3, Gda, Capn15, Isg20l1, Spon2, Hspa8, Foxa3, Rnasek, Magt1, Vps51, Txnip, Cdkn2c, Tmem150a, S100b, Eps8, Entpd4, Dusp7, Tspan3, Ppp2cb, Pcbp1, Acaa2, Med1, Ibsp,
Smc3, Sod1, Atp1b1, Mrpl41, Fam20c, Arfgef1, Npc2, Asic3, Tln2, Hspe1, Slc3a1, Atp5pb, Rnf130, G3bp2, Il33, Trnt1, Fndc3a, Cog4, Tle5, Ivns1abp, Scn4a, Kcnt1, Zc3h15-ps3, Prpsap2, Pcsk7,
Hddc3, Kmt2b, Gldc, Psme3ip1, Rps19, Tprkb, Rbpms2, Rdh10, Gk, Col6a3, Rrp7a, Slpi, Sypl1, Sec23b, Grpel2, Nme2, Atp5f1a, Wbp2, Vwf, Pum2, Gpha2, Txn1, Atp5f1c, Tmem50b, Siral2,
Igfbp5, Serpini2, Eif3h, Srrm2, Adora3, Selenof, Tsc22d1, Dusp2, Psma6, Cisd1, C10h5orf15, Bcr, Psat1, Lhpp, Ugp2, Ppargc1a, Usp5, Snw1, Alpk3, Nlgn2, Fads1, Pklr, Ndufb8, C1h11orf58, Polg2,
Tsc22d4, Mag, Rybp, Nup214, Ldhd, Baat, Shmt2, Rps20, Esd, Derl1, Ammecr1l, Mphosph8, Ipmk, Plpbp, Lsm5, Palm2akap2, Manf

Down-regulated or lower (308):
Aadat Abca2 Abhd14b Acaa1b Acadl Acadm Acat1 Acox1 Acsm2 Acta2 Actr10 Agrn Agxt2 Ahcy Akr1a1 Akr7a3 Alas2 Aldh6a1 Anapc5 Anpep Anxa1 Ap2m1 Apoe Apoo Aspg
Atp5mc1 Atp5mc2 Atp5mc3 Atp5mf Atp5po Atp6ap2 Atp6v0b Atp6v1c1 Bbs2 Bckdhb Bckdk Bkgd Bola3 Bri3 Bsg C13h1orf115 C1qbp C5h1orf210 Calm2 Calm3 Calml4 Canx Ccdc12 Ccn2 Cd302
Cdo1 Cela1 Cfl1 Chchd3 Cisd3 Cltc Cmbl Cndp1 Cnn3 Coa5 Cops4 Cops9 Cox19 Cox7b Cpeb4 Cpq Cpt1a Crat Ctbp1 Ctdsp1 Cxcl12 Cyb5a Cycs Cyp2e1 Dao
Dcakd Dcxr Ddc Defb1 Dhrs1 Dio1 Dnttip2 Dock8 Dpp4 Dpp7 Dpys Dram2 Echs1 Eci3 Eef2 Egf Ehhadh Eif2s1 Eif4e Eif4g2 Eif5 Enpep Epcam Ephx2 Etnk1
Fahd2a Fam120a Fam91a1 Fbp1 Fbxw5 Fibp Flna Fmo1 Folr1 Fth1 Fuom Fxyd2 G6pc1 Gamt Gatad1 Gatm Gc Gchfr Gclc Ggh Glrx3 Glul Gpx3 Grhpr Gsta2
Gsta3 Gstp1 Gstt3 Gucy1b2 Haao Hadh Hadhb Hdac6 Herpud1 Hexa Hpgd Hprt1 Hsd11b2 Htra1 Iah1 Igsf11 Immt Inmt Ints14 Itm2c Khk Kifc1 Klc4 Pnp Krt7
Lactb2 Lamp1 Lamtor1 Laptm4b Ldha Ldhb LOC302085 LOC685548 Macrod1 Maged2 Mcrip2 Mdh2 Me1 Mesd Mgat4b Mgst1 Mpp1 Mrpl16 Mrpl17 Mrpl28 Mrps7 Msrb1 Mtarc2 Mtch2 Mtmr11
Nat8f3 Ncbp1 Ndrg1 Ndufaf8 Nedd8 Nek7 Nipsnap1 Nit1 Nlrp6 Nnt Nudt16l1 Osbpl9 Pacc1 Pacsin2 Pah Pamr1 Papss2 Pbld1 Pck1 Pdcd6ip Pdcd7 Pgam1 Pgap6 Phb2 Pkig
Plac8 Plbd2 Ppp1ca Ppp1cc Prdx1 Prdx2 Prodh2 Prph Prxl2b Psmb3 Psme1 PTHR1 Pts Pttg1ip Pyroxd2 Rab17 Rab29 Rack1 Rarres2 Rbis Rbp1 Rdh16 Ren Rexo4 RGD1564906
Rin2 Rnf128 Rnls Rpl21 Rpl32 Rpl39 Rpl6 Rps10 Rps15 RT1-Da Rtl8a Sae1 Samm50 Sar1b Sccpdh Sdcbp Sdhb Sdhd Selenop Sephs1 Sesn1 Sgta Shb Slc19a1 Slc22a12
Slc22a18 Slc22a2 Slc25a3 Slc25a30 Slc27a2 Slc2a5 Slc37a4 Slc39a8 Slc3a2 Slc6a18 Snapin Snx5 Snx6 Sod2 Sostdc1 Sparc Spp2 Srsf5 Stmn1 Stmp1 Sult1c2a Sumo3 Tagln2 Tardbp Tff3
Tfrc Tgm2 Thada Thnsl2 Timm13 Tmed10 Tmed2 Tmem14c Tmlhe Tollip Tpcn1 Tprg1l Tpt1 Trim28 Tst Tuba1b Tubb4b Uap1l1 Ube2r2 Ugdh Umod Upb1 Uqcrh Urod Uso1
Vdac2 Vps29 Wdr18 Xpo1 Xxylt1 Xylb Ybx1 Ywhah
